# Abiraterone acetate_LoVo

Organism: Homo sapiens
Source: Harmonizome dataset Tahoe Therapeutics Tahoe 100M Perturbation Atlas
Set type: drug perturbation
Association: gene-drug perturbation associations by differential expression of gene following drug perturbation
Measurement: gene expression by RNA-seq

Abiraterone acetate perturbation in LoVo cell line (Tahoe Therapeutics)

Increased expression (100):
- ACTG1 (actin gamma 1)
- LOC112694756 (uncharaterized LOC112694756)
- SRRM2 (serine/arginine repetitive matrix 2)
- RPL35A (ribosomal protein L35a)
- GFPT1 (glutamine--fructose-6-phosphate transaminase 1)
- GOLGA4 (golgin A4)
- RPL13A (ribosomal protein L13a)
- EEF2 (eukaryotic translation elongation factor 2)
- RPS6 (ribosomal protein S6)
- ESYT2 (extended synaptotagmin 2)
- HDLBP (high density lipoprotein binding protein)
- RBPJ (recombination signal binding protein for immunoglobulin kappa J region)
- RPL3 (ribosomal protein L3)
- EIF4H (eukaryotic translation initiation factor 4H)
- RACK1 (receptor for activated C kinase 1)
- SF3B1 (splicing factor 3b subunit 1)
- DDIT4 (DNA damage inducible transcript 4)
- SLC25A6 (solute carrier family 25 member 6)
- AKAP9 (A-kinase anchoring protein 9)
- ASS1 (argininosuccinate synthase 1)
- RAB6A (RAB6A, member RAS oncogene family)
- RPL11 (ribosomal protein L11)
- MLEC (malectin)
- CALB1 (calbindin 1)
- SEC31A (SEC31 homolog A, COPII component)
- ERO1A (endoplasmic reticulum oxidoreductase 1 alpha)
- GNPDA1 (glucosamine-6-phosphate deaminase 1)
- P4HA1 (prolyl 4-hydroxylase subunit alpha 1)
- NDRG1 (N-myc downstream regulated 1)
- HNRNPA1 (heterogeneous nuclear ribonucleoprotein A1)
- HSPA8 (heat shock protein family A (Hsp70) member 8)
- GDF15 (growth differentiation factor 15)
- TTC3 (tetratricopeptide repeat domain 3)
- MT2A (metallothionein 2A)
- RPL12 (ribosomal protein L12)
- FTH1 (ferritin heavy chain 1)
- RPS19 (ribosomal protein S19)
- RNF19A (ring finger protein 19A, RBR E3 ubiquitin protein ligase)
- CYP2S1 (cytochrome P450 family 2 subfamily S member 1)
- RPL34 (ribosomal protein L34)
- RPS14 (ribosomal protein S14)
- MORF4L2 (mortality factor 4 like 2)
- CLINT1 (clathrin interactor 1)
- TMF1 (TATA element modulatory factor 1)
- DNM2 (dynamin 2)
- DGKD (diacylglycerol kinase delta)
- IGF2BP2 (insulin like growth factor 2 mRNA binding protein 2)
- NCOR2 (nuclear receptor corepressor 2)
- PABPC1 (poly(A) binding protein cytoplasmic 1)
- HERPUD1 (homocysteine inducible ER protein with ubiquitin like domain 1)
- SRP54 (signal recognition particle 54)
- HLA-C (major histocompatibility complex, class I, C)
- S100A14 (S100 calcium binding protein A14)
- RPS20 (ribosomal protein S20)
- PLAC8 (placenta associated 8)
- TMED2 (transmembrane p24 trafficking protein 2)
- MON2 (MON2 regulator of endosome-to-Golgi trafficking)
- PIK3C2A (phosphatidylinositol-4-phosphate 3-kinase catalytic subunit type 2 alpha)
- RPLP1 (ribosomal protein lateral stalk subunit P1)
- RPL37 (ribosomal protein L37)
- ENO2 (enolase 2)
- RPL29 (ribosomal protein L29)
- VEGFA (vascular endothelial growth factor A)
- TRA2A (transformer 2 alpha homolog)
- RPL17-C18orf32 (RPL17-C18orf32 readthrough)
- RPS2 (ribosomal protein S2)
- TMSB10 (thymosin beta 10)
- FTL (ferritin light chain)
- PAG1 (phosphoprotein membrane anchor with glycosphingolipid microdomains 1)
- RPS3 (ribosomal protein S3)
- FXR1 (FMR1 autosomal homolog 1)
- CSTPP1 (centriolar satellite-associated tubulin polyglutamylase complex regulator 1)
- LMNA (lamin A/C)
- ARRDC3 (arrestin domain containing 3)
- KIF5B (kinesin family member 5B)
- BNIP3L (BCL2 interacting protein 3 like)
- RPL27A (ribosomal protein L27a)
- SLC7A5 (solute carrier family 7 member 5)
- RPL27 (ribosomal protein L27)
- SEC24A (SEC24 homolog A, COPII component)
- TINAGL1 (tubulointerstitial nephritis antigen like 1)
- DYNC2I1 (dynein 2 intermediate chain 1)
- AFDN (afadin, adherens junction formation factor)
- GOLGA2 (golgin A2)
- PYGB (glycogen phosphorylase B)
- RBCK1 (RANBP2-type and C3HC4-type zinc finger containing 1)
- JMY (junction mediating and regulatory protein, p53 cofactor)
- RPL36 (ribosomal protein L36)
- MXI1 (MAX interactor 1, dimerization protein)
- TMEM165 (transmembrane protein 165)
- BRD2 (bromodomain containing 2)
- YBX1 (Y-box binding protein 1)
- LRRC1 (leucine rich repeat containing 1)
- SREBF2 (sterol regulatory element binding transcription factor 2)
- SAFB2 (scaffold attachment factor B2)
- MSI2 (musashi RNA binding protein 2)
- HMGA1 (high mobility group AT-hook 1)
- MPRIP (myosin phosphatase Rho interacting protein)
- BAZ2A (bromodomain adjacent to zinc finger domain 2A)
- SFXN1 (sideroflexin 1)

Decreased expression (100):
ITGA2, PDE4D, LMO7, GAPDH, UBC, RPS27A, MYO1E, CD55, SLC12A2, EPS8, IMMP2L, PTPRG, TPT1, RIMKLB, NPM1, SLC7A11, FOXO1, PPP3CA, PARP14, CTNNA1, TBC1D8, AKAP13, HSP90B1, PTMA, CCSER1,
GPRC5A, RIGI, STAT1, PTPRK, PRSS3, SPTBN1, ITPRID2, PKP2, KRT8, SERINC5, FOXP1, MX1, PCBP2, CTNND1, MUC13, ITGA6, SP100, TNFRSF21, SMYD3, PARD3B, LPP, ASPH, SLC38A2, SFPQ, RAP1B,
PKM, OAS3, RPS24, RPLP2, TCF12, HSP90AB1, UBE2H, EREG, SPON1, VCL, DSG3, ETV6, RNF213, AHCYL2, PLEKHG1, HLA-B, DOCK5, RPS23, HSPA5, RABGAP1L, FRMD5, TMTC2, AREG, ATXN1, AHNAK,
TNFAIP8, MX2, NCOA7, PTPRR, FBXO11, ATP2B1, TBL1XR1, RPL4, TSPAN8, WARS1, EXT1, ARL15, MYO1D, WWC1, HNRNPA2B1, PHLDA1, ABHD17C, TNRC18, FER, VMP1, EIF2AK2, FAF1, KCNK1, TRIM2, EGFR
